# BRD-K54931539

Organism: Homo sapiens
Source: Harmonizome dataset LINCS L1000 CMAP Chemical Perturbation Consensus Signatures
Set type: small molecule perturbation
Association: gene-small molecule associations by differential expression of gene following small molecule perturbation
Measurement: gene expression by L1000 assay

Increased expression (250):
DDAH1, DUSP4, SIRT7, GCC1, TPP1, ARHGEF12, TMEM51, ST8SIA1, CALCOCO2, CNPPD1, USP12P1, SLTM, IL17RB, UGT8, ATP6AP2, MFAP3L, UBQLN2, GPM6B, ZSCAN32, SLC5A4, FEM1C, MSN, SNRK, SLC39A14, IL13RA2,
BAMBI, RAB3GAP1, TNFRSF10B, CCDC7, RRN3, HNRNPH2, MYO9A, CDR2, KCTD9, CDIPT, SOCS6, LRP2BP, ASNS, ZNF510, ATG2B, MARK3, MKRN1, IFRD1, PLEKHM1, NEDD4L, BNIP3L, ECM1, SPAG9, NGLY1, GSPT1,
RBBP6, FCHSD2, PLEKHB2, PPARD, BCAN, EIF1AX, MTHFD2, ACAP2, TRIM62, DDX10, CTAGE1, SH3BGRL3, TOM1L1, SIRT1, APLP2, TFIP11, UBE3A, BPGM, RALGAPB, PTPRE, STC2, DYNC1H1, GDAP2, BCL10, MCM3AP,
ELAPOR1, PLAAT1, TIAM1, CDCP1, FNBP1L, RCOR1, KDM6A, DMWD, EXPH5, KLHL25, ZNF112, ZRSR2, MED23, COBL, IPPK, CCDC93, JMJD6, REN, SOAT1, TMCC1, SDCBP, MATCAP2, ZBTB11, FLRT1, EPRS1,
RADX, TXNRD1, STC1, FBXO21, BTN1A1, THAP9-AS1, LPIN2, ZBTB43, TSPYL1, ITSN2, SGCG, QSOX1, RNF10, TIPARP, LUZP4, HECA, WDR44, PGK1, RINT1, MFSD12, PDXDC1, FOXJ3, NXF1, WARS1, PRKACG,
PLAC1, USP9X, BTG1, UBE2A, RANBP2, ZNF263, RNF128, WAPL, DDX3X, HSPA4L, PICALM, VGF, FAT1, TRAPPC2, ITGAM, EGF, GRM6, CRYBG1, RALA, ZNF432, RGP1, PYHIN1, GOSR1, DIAPH1, BIRC2,
ATP6V0C, ZC3H11A, PANX1, NFIL3, BAG3, MAP4K3, APP, RAB11FIP5, RAPGEF2, PPP1R3C, SERPINB7, SEMA5A, MARCHF8, PDPK1, PHLDA2, RUNX1, DHX40, G3BP2, CREBBP, JAK1, NCKAP1, EIF4G2, ESM1, PFKFB3, DLG3,
MARF1, PRR13, ICE1, UPP1, ZNF180, SMARCA2, EIF2AK2, IL33R, SSPN, AFTPH, HSD17B2, GPR137B, SETD2, THAP10, RPL13P5, PSIP1, CDK2, KPNA1, NARS1, KLHDC10, THUMPD1, TMBIM6, GABARAPL1, MYBL1, TM9SF2,
RMC1, MICAL1, ATP6V0E1, RAP2B, MKLN1, KCNMB3, CSRNP2, MICALL2, GPR17, COL21A1, TVP23B, RNMT, RNPS1, BIN3, MFSD1, GM2A, GOLGA8H, YTHDF2, BTBD18, ARSJ, SEC24B, YOD1, NPTX2, CADPS2, MS4A5,
XBP1, NKRF, SEC23B, C9orf78, APOOL, GOLGB1, RAB11A, DYRK3, NUP58, KLHL21, GK3, CCNG2, G6PC2, ANKRD11, NOL4, MAPKAPK2, AFF4, SFMBT1, HLA-DRB6, RPA1, KCTD13, TTLL7, SUN1, SEMA3E, PIKFYVE

Decreased expression (314):
FBN1, PTPRCAP, MRPL11, TAF6L, MSC, SNRNP40, HOXA6, BPHL, CYC1, SEM1, MRPS18A, LIPE, GAMT, MTNR1B, MAL, GALK1, OSGEP, ST3GAL2, RARA, B4GALT7, MYL9, RAB40C, RBM3, TULP1, KLHDC3,
DUSP22, COL8A1, DMC1, FFAR3, MRPL19, NOS1, GRAP2, TRNAU1AP, S1PR4, ADA, GRTP1, SSX3, MED28, PYY2, PKD2L1, URM1, RBBP9, HCN2, ZNRD2, ABO, C22orf31, HAPLN2, ADSL, MRPL49, MRPS7,
PCDHB11, ZBTB7B, FARS2, MRPS18B, DOCK2, PCDHB12, RPL26L1, TOMM22, LMX1B, PYCR3, PCDHB6, SLC9A3, LMO1, NAGLU, PML, MYL6B, APEX1, STK11, NABP2, GFRA1, PSRC1, CDX4, RBMS3, ABT1, EPHA1,
TIMM10, C12orf43, SNN, LILRP2, SRRM1, FOXL1, PSMC3, GRAP, DHRS12, ZFPL1, ATP5MC3, MFAP2, NR1H2, IMPG2, ANGPT1, TBC1D2, FAM124B, DAPK2, PMS2P4, SPAG7, LLGL1, HOXC8, NPAS1, CRYGC, SLC6A6,
PPP1R14B, ACOT8, ZNF576, NIF3L1, GPR35, KIT, DDR1, EEF1AKMT2, STMN3, PDHB, SACK1E, CD48, PPP5C, PTGES2, PFDN4, ZNF33B, AP4M1, CZIB, CD58, PCDHB13, GFER, RAD51D, PSKH1, NRL, TM9SF4,
ADRB3, MBL1P, RNASEH2A, UQCRFS1, SNRPD2, DNAJB5, SLC35H1, NMUR1, MXD4, PSMD4, NOL12, PSMB10, GJA8, MLST8, MYCBP, RBPJL, PCDHB3, RPS29, RPL10A, CHRNB2, CTAG2, TNNC1, A4GALT, BFSP1, MTHFS,
CBX2, FLRT2, KCNS1, MRPS28, GPN2, GET3, PIGP, ZNF467, CWF19L1, MRPL2, ADGRE1, PRKCG, PSTPIP1, PAM16, PADI1, APOBEC3F, SEMA6B, EDN2, CDKN3, OSM, ABR, DRG2, SEPTIN8, SLC6A7, APOBEC3C,
GRIK5, CUTC, EMC8, DBP, GABRA1, TMEM126B, SPIDR, HINT1, LFNG, NSA2, DDX51, FAM215A, PNO1, BAG2, B9D1, CACNA1S, APOA4, FTSJ1, TUBA4B, UCK2, CELP, TSPAN31, HS6ST1, PLCB2, TERT,
ANAPC15, AGPAT2, ANKRD2, LAIR2, TREH, POLDIP2, EEF1E1, CSF2RA, CFAP410, HAAO, PFDN1, AVPR1A, TIMM8B, S100A4, SIX3, ZNHIT2, FABP5, UBL4A, ZNF276, PRB1, ATP5F1C, NREP, ERI3, SMARCE1, MRPL22,
DNM1, GADD45GIP1, MOCS3, MRPL17, POFUT1, DOC2B, CIDEC, GSDMD, PITX3, PCDHA5, MYL5, RFX2, SLC27A5, SESN1, COG7, WNT8B, IKZF4, ARHGAP15, PDE3A, SLC9D1, CAVIN2, CD79B, PIP4K2B, MAPKAP1, KCNIP2,
GLP1R, NDUFA7, CHPF, GFUS, SRSF7, CRYBB1, ST20, MED20, BMP10, PSMB3, ATP8B2, UCP1, LYRM4, MECR, REM1, PYGM, SLC66A1, NDUFB7, P3H3, STAT2, IBA57, HAUS4, KDM8, EHMT1, NKX2-8,
MUC4, COG4, BIRC5, ARL3, TGIF2, ACAT2, MAIP1, RITA1, SELENOW, ABCA6, LPAL2, PRRX2, CDKAL1, TPGS2, ACTR1B, MYCNOS, PDCD2, KCNQ4, OSBPL9, SLC18A3, ALPI, CYP2A13, LSM6, RANBP1, PROC,
TRIOBP, TARS2, KRT83, VEGFB, TNS4, CAPZB, GBX1, BATF, SH3PXD2A, PLEKHJ1, AGPAT3, RFX1, ITGB3, BTF3
